Organism: Homo sapiens
Source: Harmonizome dataset Carcinogenome Chemical Perturbation Carcinogenicity Signatures
Set type: small molecule perturbation
Association: gene-small molecule perturbation associations by differential expression of gene following small molecule perturbation
Measurement: gene expression by L1000 assay

Increased expression (13):
ANO10, ABHD6, EDEM1, EVL, ST3GAL5, SLC25A13, RBBP5, MOK, CASP2, GRWD1, GTPBP3, GADD45A, SNRNP40

Decreased expression (7):
DNM1L, MSMO1, TES, TM9SF2, PLOD1, ARID4B, UFM1

Gene set: CRCGN015_MCF10A.WT.HP_24H:B03
DMSO perturbation at 24 h in MCF10A.WT.HP (Carcinogenome)
